CPC012 A549 24H-trichostatin a-10.0
Homo sapiens, Enrichr library LINCS L1000 Chem Pert

Set type: genes differentially expressed after treatment with a drug or compound
Resource: https://clue.io/

Up-regulated or higher (86):
- AHCYL2 (adenosylhomocysteinase like 2)
- ALDOB (aldolase, fructose-bisphosphate B)
- ANGEL2 (angel homolog 2)
- AOC3 (amine oxidase copper containing 3)
- APBB2 (amyloid beta precursor protein binding family B member 2)
- ATXN10 (ataxin 10)
- ATXN2L (ataxin 2 like)
- BCL7C (BAF chromatin remodeling complex subunit BCL7C)
- BEST2 (bestrophin 2)
- BHMT2 (betaine--homocysteine S-methyltransferase 2)
- BTG1 (BTG anti-proliferation factor 1)
- CALCRL (calcitonin receptor like receptor)
- CCKBR (cholecystokinin B receptor)
- CCNA1 (cyclin A1)
- CCNA2 (cyclin A2)
- CCND2 (cyclin D2)
- CCP110 (centriolar coiled-coil protein 110)
- CD164 (CD164 molecule)
- CDK10 (cyclin dependent kinase 10)
- CDK2AP1 (cyclin dependent kinase 2 associated protein 1)
- CEP164 (centrosomal protein 164)
- CEP57 (centrosomal protein 57)
- COCH (cochlin)
- COPZ2 (coat protein complex I subunit zeta 2)
- CREBBP (CREB binding lysine acetyltransferase)
- CRH (corticotropin releasing hormone)
- CS (citrate synthase)
- CYP2R1 (cytochrome P450 family 2 subfamily R member 1)
- DEFB1 (defensin beta 1)
- DEXI (Dexi homolog)
- DNAJC7 (DnaJ heat shock protein family (Hsp40) member C7)
- DR1 (down-regulator of transcription 1)
- DST (dystonin)
- DUSP3 (dual specificity phosphatase 3)
- ECEL1 (endothelin converting enzyme like 1)
- EDA (ectodysplasin A)
- EHD2 (EH domain containing 2)
- EI24 (EI24 autophagy associated transmembrane protein)
- EMG1 (EMG1 N1-specific pseudouridine methyltransferase)
- FAM182B (family with sequence similarity 182 member B)
- FSHB (follicle stimulating hormone subunit beta)
- GDF10 (growth differentiation factor 10)
- GHR (growth hormone receptor)
- GOLGA1 (golgin A1)
- H2AX (H2A.X variant histone)
- HIGD1B (HIG1 hypoxia inducible domain family member 1B)
- HNRNPA3 (heterogeneous nuclear ribonucleoprotein A3)
- HTR5A (5-hydroxytryptamine receptor 5A)
- IFT122 (intraflagellar transport 122)
- KIAA0753 (KIAA0753)
- KIF18B (kinesin family member 18B)
- LPAL2 (lipoprotein(a) like 2 (pseudogene))
- LSM14A (LSM14A mRNA processing body assembly factor)
- MAP2K2 (mitogen-activated protein kinase kinase 2)
- MEIS3P1 (Meis homeobox 3 pseudogene 1)
- MSX1 (msh homeobox 1)
- MT1G (metallothionein 1G)
- MTHFD2 (methylenetetrahydrofolate dehydrogenase (NADP+ dependent) 2, methenyltetrahydrofolate cyclohydrolase)
- MTMR7 (myotubularin related protein 7)
- NBR1 (NBR1 autophagy cargo receptor)
- NCR3 (natural cytotoxicity triggering receptor 3)
- NFIB (nuclear factor I B)
- NFKB2 (nuclear factor kappa B subunit 2)
- NOTCH1 (notch receptor 1)
- NPEPL1 (aminopeptidase like 1)
- ODR4 (odr-4 GPCR localization factor homolog)
- P4HA2 (prolyl 4-hydroxylase subunit alpha 2)
- PBX1 (PBX homeobox 1)
- PKP3 (plakophilin 3)
- PLEKHM1 (pleckstrin homology and RUN domain containing M1)
- PLPBP (pyridoxal phosphate binding protein)
- PMEPA1 (prostate transmembrane protein, androgen induced 1)
- PPP1R17 (protein phosphatase 1 regulatory subunit 17)
- PPP2R5D (protein phosphatase 2 regulatory subunit B'delta)
- PPP6R1 (protein phosphatase 6 regulatory subunit 1)
- RAB3GAP2 (RAB3 GTPase activating non-catalytic protein subunit 2)
- RASA1 (RAS p21 protein activator 1)
- REEP4 (receptor accessory protein 4)
- RPA1 (replication protein A1)
- TAF5 (TATA-box binding protein associated factor 5)
- TCF20 (transcription factor 20)
- TCP10L3 (t-complex 10 like 3 (pseudogene))
- TCP11L1 (t-complex 11 like 1)
- WNT7A (Wnt family member 7A)
- WSB2 (WD repeat and SOCS box containing 2)
- XK (X-linked Kx blood group antigen, Kell and VPS13A binding protein)

Down-regulated or lower (139):
MTCL1, FUBP1, EPRS1, ARHGAP25, CCL19, AASDHPPT, CAND2, EAF2, BLCAP, ATP6V1D, CHRNA4, CTNS, SHB, RFC2, ELF4, CRYBB1, LINC00574, ADAMTS9, MYL9, VPS72, AKR1A1, HNRNPH3, B3GALT1, OR10J1, ADGRE3,
CRB1, BMP1, EHMT1, CNOT7, PUS7L, EMX1, CEACAM7, MSH6, ADGRE5, DPYD, DIRAS3, EFNA4, CD244, IPO7, TCERG1, CDC14B, CCDC81, DHRS2, CHD3, HLA-DRA, SLC25A46, DCAF6, HFE, CUL4B, GP2,
CD6, GPAA1, HHEX, FBXO11, DKK3, AIMP2, POP4, NRIP3, DEGS1, PIGB, ZWILCH, SLC25A16, CENPC, EIF1AX, TMEM230, DENR, FDFT1, CES3, PSMC6, COL8A1, NPC1, ATP6V1C1, DUSP3, PMAIP1, LINC01565,
FOXD2, CACNA1I, NIPSNAP1, HBB, BBOX1, CNOT6, RAC2, EIF5A, CFLAR, NALF2, CLEC7A, HADHA, APMAP, PRDX6, ARF1, CRIM1, BCR, ELK4, STAT5B, FNDC4, ACTB, EPHA3, GINS2, SH3BP5, BLK,
USP14, ASCL1, EML3, ALX3, GMDS, CDKN1C, DNAJC4, BBS7, ARHGAP33, C1orf159, AGPAT4, AGL, CDK7, CRIPT, CEP135, CROCCP3, TOP2A, CCL5, BHLHE40, KYAT3, HOOK1, SGF29, UBE3B, IKBKB, BTBD3,
AQP1, ACTN4, DAXX, UBE2J1, DSP, C3, CLN3, AAK1, BSPRY, GABRR2, SMNDC1, ANK2, BMP6, AQP8
